# Belzutifan_SW 1088

Organism: Homo sapiens
Source: Harmonizome dataset Tahoe Therapeutics Tahoe 100M Perturbation Atlas
Set type: drug perturbation
Association: gene-drug perturbation associations by differential expression of gene following drug perturbation
Measurement: gene expression by RNA-seq

Belzutifan perturbation in SW 1088 cell line (Tahoe Therapeutics)

Increased expression (100):
- TGFBI (transforming growth factor beta induced)
- GAPDH (glyceraldehyde-3-phosphate dehydrogenase)
- KYNU (kynureninase)
- FTH1 (ferritin heavy chain 1)
- ITGA2 (integrin subunit alpha 2)
- MT2A (metallothionein 2A)
- ZC3HAV1 (zinc finger CCCH-type containing, antiviral 1)
- FTL (ferritin light chain)
- FAM13A (family with sequence similarity 13 member A)
- RACK1 (receptor for activated C kinase 1)
- HLA-A (major histocompatibility complex, class I, A)
- ENO1 (enolase 1)
- FNIP1 (folliculin interacting protein 1)
- B2M (beta-2-microglobulin)
- RPS8 (ribosomal protein S8)
- NFAT5 (nuclear factor of activated T cells 5)
- RPL37A (ribosomal protein L37a)
- RPS12 (ribosomal protein S12)
- SERPINE1 (serpin family E member 1)
- SLC25A37 (solute carrier family 25 member 37)
- RPS3 (ribosomal protein S3)
- ZMIZ1 (zinc finger MIZ-type containing 1)
- HSP90AA1 (heat shock protein 90 alpha family class A member 1)
- ESYT2 (extended synaptotagmin 2)
- RPS6 (ribosomal protein S6)
- KCNMA1 (potassium calcium-activated channel subfamily M alpha 1)
- RPL11 (ribosomal protein L11)
- PLOD2 (procollagen-lysine,2-oxoglutarate 5-dioxygenase 2)
- ATP2B1 (ATPase plasma membrane Ca2+ transporting 1)
- SEC24D (SEC24 homolog D, COPII component)
- RPL9 (ribosomal protein L9)
- RPL12 (ribosomal protein L12)
- EIF1 (eukaryotic translation initiation factor 1)
- STC1 (stanniocalcin 1)
- HDAC9 (histone deacetylase 9)
- RPL26 (ribosomal protein L26)
- PDLIM5 (PDZ and LIM domain 5)
- ZNF395 (zinc finger protein 395)
- RPL28 (ribosomal protein L28)
- ZKSCAN1 (zinc finger with KRAB and SCAN domains 1)
- ASCC3 (activating signal cointegrator 1 complex subunit 3)
- HSP90AB1 (heat shock protein 90 alpha family class B member 1)
- PLAUR (plasminogen activator, urokinase receptor)
- RPL18 (ribosomal protein L18)
- TNIP1 (TNFAIP3 interacting protein 1)
- RBMS3 (RNA binding motif single stranded interacting protein 3)
- RPL5 (ribosomal protein L5)
- INTS6 (integrator complex subunit 6)
- ANKHD1 (ankyrin repeat and KH domain containing 1)
- AGO3 (argonaute RISC catalytic component 3)
- IMMP2L (inner mitochondrial membrane peptidase subunit 2)
- TMF1 (TATA element modulatory factor 1)
- BNIP3L (BCL2 interacting protein 3 like)
- RPS23 (ribosomal protein S23)
- RPS27A (ribosomal protein S27a)
- SKIC3 (SKI3 subunit of superkiller complex)
- CALD1 (caldesmon 1)
- SOD2 (superoxide dismutase 2)
- DYNC2I1 (dynein 2 intermediate chain 1)
- EFCAB14 (EF-hand calcium binding domain 14)
- MCL1 (MCL1 apoptosis regulator, BCL2 family member)
- CANX (calnexin)
- KTN1 (kinectin 1)
- ARID5B (AT-rich interaction domain 5B)
- RPL31 (ribosomal protein L31)
- MTPN (myotrophin)
- RPS2 (ribosomal protein S2)
- DNAJA1 (DnaJ heat shock protein family (Hsp40) member A1)
- PTN (pleiotrophin)
- MPZ (myelin protein zero)
- NEDD4L (NEDD4 like E3 ubiquitin protein ligase)
- RPS14 (ribosomal protein S14)
- GBE1 (1,4-alpha-glucan branching enzyme 1)
- EREG (epiregulin)
- NPTN (neuroplastin)
- OSBPL8 (oxysterol binding protein like 8)
- LRRFIP1 (LRR binding FLII interacting protein 1)
- EDIL3 (EGF like and discoidin domains 3)
- BPTF (bromodomain PHD finger transcription factor)
- ZBTB20 (zinc finger and BTB domain containing 20)
- VDAC1 (voltage dependent anion channel 1)
- UBE2D3 (ubiquitin conjugating enzyme E2 D3)
- NFE2L1 (NFE2 like bZIP transcription factor 1)
- RABGEF1 (RAB guanine nucleotide exchange factor 1)
- RAPGEF6 (Rap guanine nucleotide exchange factor 6)
- GSE1 (Gse1 coiled-coil protein)
- SDCCAG8 (SHH signaling and ciliogenesis regulator SDCCAG8)
- JPH2 (junctophilin 2)
- C1D (C1D nuclear receptor corepressor)
- VIM (vimentin)
- HUWE1 (HECT, UBA and WWE domain containing E3 ubiquitin protein ligase 1)
- SETD5 (SET domain containing 5)
- WASF2 (WASP family member 2)
- BRD4 (bromodomain containing 4)
- BNIP3 (BCL2 interacting protein 3)
- SIPA1L1 (signal induced proliferation associated 1 like 1)
- RAB10 (RAB10, member RAS oncogene family)
- RPL15 (ribosomal protein L15)
- FTO (FTO alpha-ketoglutarate dependent dioxygenase)
- PCBP2 (poly(rC) binding protein 2)

Decreased expression (100):
COL6A3, IGFBP3, TIMP3, ERRFI1, FN1, TMSB10, LOX, F3, COL1A2, CALU, CXCL8, HSPA5, HMGA2, TFPI, MT1X, LOXL2, GLIS3, TMSB4X, COL1A1, ERO1A, HLA-B, ITGB1, ANKIB1, ETS1, TUBB,
PRSS23, TRIO, POTEF, CADM1, CAVIN1, TPM4, COL6A1, SEMA5A, COL3A1, AKAP12, ANLN, RRBP1, HNRNPA2B1, COL5A1, COL6A2, PTMA, KLF7, FAM20C, VCL, PPP6R3, PSD3, SLC25A51, GARS1, RASA3, GLG1,
SRPK2, CDH13, SDC4, AGAP1, CAPZA1, SEMA3A, RTN4, AHNAK, CAV1, DIAPH3, PARD3, ARHGAP21, KMT2C, TM4SF1, TAGLN2, FKBP10, PYGL, EFNA5, TNNC1, SEPTIN11, TPM1, GALNT2, SERPINE2, ITGA5, BLTP1,
VOPP1, ALK, COL5A2, PTPN11, UBE2H, UBE2V1, ACTG1, RPL35A, NABP1, ARPC2, ZNF292, BBX, APPBP2, PTPN12, CCDC88A, LOC112694756, ERBIN, ASAP1, COL4A2, MORC3, MMP14, ETV6, SUN1, BRAF, RAB3GAP1
